Gadopentetate Dimeglumine-125 mg/kg in Saline-Rat-Kidney-5d
Rattus norvegicus, Enrichr library DrugMatrix

Set type: genes differentially expressed in rat or human cells and tissues after a compound
Resource: https://ntp.niehs.nih.gov/drugmatrix/

Up-regulated or higher (290):
Chkb, Prph, Laptm4b, HIST1H4B, Epb41l5, Prr5, Yrdc, Ankrd13c, Cnpy3, Khk, Wtap, Upb1, Brk1, Wdfy1, Eif4a1, Ppfia4, Olig1, Pkdcc, Tsc22d4, Nap1l1, Glul, Sertad1, Mat2b, Col4a5, Nlgn2,
Ephx2, Slc48a1, Zfand6, Sar1b, Ppcs, Brox, Rbis, Ndrg1, Rpl32, Slc25a33, Slc9a3, Glrx3, Cul3, Siral2, Hspbap1, Pnp, C1qc, Pmpca, Med21, Cryz, Ldhd, Lypla1, Pmvk, Atp2b1, Etfb,
RT1-DMb, Arl6ip5, Zfp354a, Stt3b, Depp1, Gstp1, Pfdn1, Raly, Pyroxd2, Ndufb8, Cdc50a, Mrps33, Tceal9, Snx5, Selenoh, Rab11fip5, Oplah, Gda, Per1, Hrg, Atp5f1a, Echdc2, Mgst1, Sparc, Vmp1,
Tob2, Cct2, Elovl1, Anxa1, Sult1a1, Dpp4, Fth1, Rps10, Eif2s2, Pbld1, Glod5, Pfdn5, Pacc1, Ubl3, C18h18orf32, Son, Slc4a4, Ren, Add3, Slc19a1, Mtmr11, Tacr1, Clk4, Itpa, Slc22a2,
Gstm1, Dnpep, Zc3h15-ps3, Plat, Fuca1, Psmb4, Mpp1, Rps17, Entpd4, Rpl35a, Rab17, Mrpl28, Psme1, Nme2, Cstb, Tsc22d1, Nit1, Rin2, Trpm7, Cdhr5, Cnppd1, Ncbp1, Cox7b, Cdkn1a, Acadm,
Ran, Cltrn, Os9, Mgp, Dram2, Acads, Eif5, Pah, Minpp1, Guk1, Msrb1, Bag3, Gstt3, Sdhb, Nedd4l, Hsd17b10, Kdelr1, Slc22a12, St3gal6, Ltap1, Stmn1, Gpx3, Aadat, As3mt, Pkp2,
Tgoln2, Dennd6a, Rtcb, Rpl6, Fcgrt, Acy1, Hdac6, Dcxr, Eef1b2, Tns1, Klf9, Ipmk, Fhl1, Tsc22d3, St3gal5, Hexa, Cotl1, Ggh, Mrps7, Ctsl, Atg12, Msl2, Ntmt1, Rbm18, Hopx,
Tm9sf2, Ibsp, Phb2, Rpl39, Jagn1, Psme4, Erlin1, Chd1l, Defb1, Dcn, Timm10, Tsku, Tmem14c, Amfr, Diaph1, Nat8f3, Tmem39b, Gdf15, Pnpla2, Rbbp6, Pecr, Eps8, Psmd12, Sorbs1, Fahd2a,
Ahcy, Fkbp5, Trak1, Atp1b1, Anpep, Gabarap, Rbbp7, Usp2, Tmlhe, Mpdu1, Rnf19a, Pgcka1, Cfap20, Odc1, Tmem11, Psmc2, Rhoc, Pef1, Btf3, Dgcr6, Irak2, Cpeb4, Emc3, LOC302085, Kmt2b,
Grhpr, Plcg1, Pdcd2, Htra1, Immt, Acat1, Crem, Tln1, Ppa1, L3hypdh, Tmem256, Tnfrsf12a, Inmt, Stard10, Ammecr1l, Wdr1, Ezr, Crat, Osgin1, Rarres2, C1qb, Cisd1, Rida, Ivd, Csrp1,
Popdc2, Pcca, Cope, Furin, Dnajb9, Tfam, Bach1, Psmd2, Timm13, Ctsh, Tmem252, Ccn2, Rpsa, Commd6, Pitpnb, Serping1, Selenof, Acsm2, Tmem150a, Actl6a, Espn, Sert1, Gnmt, Atp6v0b, Gbe1,
Slc6a18, Gpat4, RGD1565157, Tmed7, Fam20c, Plpbp, Txn1, Vdac2, Psmb7, Aspg, UGT1A6, Akr7a3, Cops4, Sparcl1, Ptpro

Down-regulated or lower (310):
Abhd14b, Acadvl, Acox1, Acss2, Acta2, Adi1, Agxt2, Aifm1, Ak3, Akr1a1, Akr1b1, Anapc5, Anxa5, Apcs, Apoe, Apoo, Arf4, Arl8b, Atad1, Atp1b3, Atp5f1c, Atp5f1d, Atp5mc1, Atp5mc2, Atp5pb,
Atp5po, Atp6v0e2, Atp6v1c1, Bcap31, Bckdhb, Bkgd, Bola1, Bri3, Bsg, Btbd1, Bzw1, C13h1orf116, C1qbp, C5h1orf210, Ca2, Calm2, Calm3, Canx, Ccdc47, Ccl6, Ccng1, Ccni, Cd63, Cd74, Cdc42,
Cdh1, Cert1, Ces1c, Cfl1, Chmp5, Cisd3, Clcnka, Cltc, Cmpk1, Coa5, Commd9, Comt, Copb2, Coprs, Cox5a, Cpd, Cpq, Crtap, Cryab, Cth, Cuta, Cx3cl1, Cxxc5, Cyb5a, Cyb5b,
Cycs, Dapk1, Ddc, Ddit4l, Decr1, Dhtkd1, Dio1, Dmgdh, Dpp7, Dusp11, Dusp2, Dusp7, Dynll1, Eci3, Egf, Epcam, Eps8l2, Ethe1, Fahd1, Fam149b1, Fbp1, Fbxo9, Fbxw11, Fgf9, Fh,
Flna, Fmo1, Fn3k, Folr1, Fos, Fst, Fxyd2, G0s2, G6pc1, Galnt11, Gatm, Gclc, Gclm, Gdi2, Gfm1, Glb1, Glmp, Gss, Gsta2, Gsta3, Haao, Hao2, Hddc3, Hfe, Higd2a,
Hipk1, Hmga2, Hmgn1, Hnmt, Hnrnpm, Hp1bp3, Hprt1, Hsbp1, Hspa5, Hspa8, Hspe1, Iah1, Id3, Idh3g, Igfbp5, Igsf11, Inhbe, Isyna1, Itm2c, Ivns1abp, Kank1, Krt7, Lamp2, Lamtor2, Ldhal1,
Ldhb, Lias, LOC103690178, LOC685548, Maf, Manf, Map2k1, Mavs, Mdh2, Mecom, Micos10, Mif, Mrfap1, Mrpl17, Mrpl18, Mrpl42, Mrps18b, Mrps35, Mtch2, Mtx2, Ndel1, Ndufa3, Ndufa5, Ndufb5, Ndufb7,
Nedd4, Nedd8, Nherf1, Nit2, Nnt, Npc2, Npm1, Nptxr, Nrep, Nudt16l1, Nudt4, Nudt7, Oxa1l, P4hb, Pabir1, Papss1, Pcbp1, Pck1, Pdia3, Pdzk1ip1, Perp, Pgam1, Pgap6, Pgk1, Pgrmc1,
Plac8, Plau, Plekha1, Plekhb2, Plod2, Pole4, Ppp1cc, Ppp1r1a, Ppp2r1b, Ppp6c, Prdx1, Prdx2, Prkd3, Prodh2, Prpsap2, Prxl2b, Psma1, Psma4, Psmb3, Psph, Ptgds, Ptger3, Pttg1ip, Rab3ip, Rack1,
Rb1, Rbm39, Rbp1, RGD1561181, RGD1564906, Rheb, Ripk4, Rnasek, Rnf10, Rnf5, Rnpep, Rpl10, Rpl10a, Rpl12, Rpl23, Rps11, Rps15, Rps19, Rps6, Rraga, Rrp7a, RT1-Da, Rtl8a, S100a4, Sdcbp,
Sdf4, Sec11a, Selenop, Septin4, Serbp1, Serp1, Sfr1, Sft2d1, Sft2d2, Sgta, Slc22a18, Slc25a3, Slc25a30, Slc25a4, Slc27a2, Slc38a2, Slc3a1, Slc52a2, Slc7a12, Slc7a9, Smad5, Snw1, Snx2, Snx3, Sod1,
Sod2, Sostdc1, Spp1, Spp2, Sptbn1, Srsf5, Suclg1, Sult1c2a, Dst, Taldo1, Tardbp, Tbca, Tcp1, Tff3, Thada, Tmbim6, Tmed2, Tmem126a, Tpm4, Trim28, Trir, Tsen15, Tubb4b, Txnip, Ubqln1,
Uqcrc2, Vamp5, Vapb, Vdac3, Vps29, Wbp2, Wdr18, Wdr83os, Wls, Zfp36l1
